Organism: Homo sapiens
Source: CM4AI KOLF21J CRISPRi Gene Perturbation Atlas, Harmonizome

Up-regulated genes (358):
A2M, ABCG1, ABCG2, ACAA1, ACRV1, ACSM6, ACTA2, ADAM33, ADCY10, ADORA1, AGAP5, AHNAK, ALG12, ALG1L2, ANG, ANKEF1, ANKS3, ANPEP, AP1G2, APBB3, APOL2, ARHGAP32, ARMH1, ATF7, ATP12A,
AUTS2, B9D1, BAHCC1, BBS1, BCL2L2, BGLAP, BHLHE40, BNIPL, BOC, BTBD3, C12orf60, C16orf96, C7orf25, C7orf57, C9orf152, C9orf50, CA3, CALR3, CAPN2, CATSPER4, CCDC196, CCDC200, CD200, CD27, CDHR4,
CDKL2, CEP44, CERCAM, CES2, CFAP300, CFAP70, CFL2, CHST2, CILK1, CLDN15, CLDN20, CLIP2, CLNK, CMTM4, CNOT4, COL28A1, COL4A3, COX6A2, CPNE9, CRACR2A, CREG2, CUBN, CUX2, CXCL17, CXCR5,
CYB561D2, CYP19A1, DAB2, DGKA, DGKH, DNAAF4, DRP2, DUSP1, DUSP10, E2F8, ECT2L, EFCAB8, EFHD1, EFHD2, EML6, ENG, ENO4, ENPP4, ERGIC2, ERO1B, ESS2, FADS6, FAM151A, FAM53A, FAT4,
FBXO32, FBXO47, FBXO48, FBXO6, FBXO9, FGFR3, FGFRL1, FHIP1B, FLT3, FN3K, FNDC10, FNDC8, FOSB, FOXP3, FRMD3, FSTL3, FUT1, GABRB2, GALNT11, GALNT5, GDF9, GGACT, GPATCH11, GPR27, GREP1,
GTF2A1L, GZF1, H2BC18, HACD2, HCST, HDAC3, HEXIM2, HEYL, HLA-F, HNMT, IBA57, IFIH1, IGFBP5, IRX5, JMJD7, JUN, KATNAL1, KCNIP2, KIF24, KLK7, KPNA7, LAMB1, LAMC2, LARP4B, LBHD1,
LBP, LCP1, LDHD, LEKR1, LEP, LIME1, LOC122539214, LRCH4, LRRC14, LRRC25, LRRTM1, LSMEM2, LTBP2, LVRN, MADCAM1, MAP7D2, MAPK12, MAPK3, MAPKBP1, MARF1, MC1R, MCEE, MCOLN1, MESP2, MEX3D,
MGAT3, MIIP, MISFA, MMP19, MOSPD3, MRPL32, MYH7B, N4BP2L1, NAGPA, NCSTN, NDRG1, NGDN, NGEF, NKD2, NODAL, NPIPA9, NR4A2, NRBP2, NRN1L, NT5C3A, NUDT14, NUTM2F, NXNL2, ODAD4, OLFM1,
OPRM1, OTUB2, OVGP1, P2RY6, PAQR4, PCDHA1, PCDHA10, PCDHGB7, PEX11G, PHF19, PITPNM1, PJVK, PLA2G10, PLA2G4A, PLA2G6, PLAT, PLCL1, PLET1, PLPPR2, PNPO, POLR2G, PPP1CA, PPP1R13L, PPP1R1B, PRKCD,
PRRT1, PSKH2, PSMB9, PTPRQ, RAB20, RAB40B, RAMAC, RASGEF1C, RASSF1, RASSF9, RBP5, RCN3, RDH12, REEP6, RGL4, RGPD8, RGS20, RHBG, RIGI, RMND5B, RNF139, RNF19B, RSPH9, RXRB, SAMD10,
SAXO1, SCAF1, SCAMP3, SEC31B, SEPTIN1, SERF1A, SERHL2, SERP2, SERPINF2, SHFL, SIK1, SKA1, SLC19A3, SLC22A13, SLC22A24, SLC22A31, SLC24A1, SLC26A3, SLC27A2, SLC35E3, SLC35F6, SLC38A5, SLC5A11, SLC9A7, SMCR8,
SMIM17, SMIM41, SMOX, SMPD3, SOX6, SP3, SP8, SPAG4, SPARCL1, SPIB, SPTLC3, SRPK1, SRRM4, STARD3, STAT5A, STEAP1, STT3A, SUOX, SWSAP1, SYAP1, SYNDIG1L, SYT10, SYT16, TAFA1, TANGO6,
TDRD6, TENT5D, TESK2, TFB2M, TGFBR3L, TICAM2, TIPE1, TK2, TMC8, TMEFF2, TMEM158, TMEM167B, TMEM213, TMEM230, TMEM233, TMEM268, TMEM50A, TMSB15B, TNFRSF13C, TNFRSF25, TP73, TRIM17, TRIM54, TRPC6, TTC31,
UBE2Z, UNC5A, UNC93A, USH2A, USP12, USP21, VPS9D1, VWA1, WASHC1, WDPCP, WNT3, ZBTB9, ZCCHC3, ZGPAT, ZKSCAN2, ZNF165, ZNF221, ZNF316, ZNF324B, ZNF347, ZNF442, ZNF45, ZNF490, ZNF500, ZNF555,
ZNF563, ZNF584, ZNF599, ZNF653, ZNF737, ZSCAN16, ZSCAN9, ZYG11A

Silenced gene: GPN3
